BRD-A02481876_Importazole_NCIH1694_6.0_h_60.0_um
Homo sapiens, Harmonizome dataset LINCS L1000 CMAP Signatures of Differentially Expressed Genes for Small Molecules

Set type: small molecule perturbation
Association: gene-small molecule associations by differential expression of gene following small molecule perturbation
Measurement: gene expression by L1000 assay

Increased expression (74):
- ACKR3 (atypical chemokine receptor 3)
- FN1 (fibronectin 1)
- CA2 (carbonic anhydrase 2)
- CXCL8 (C-X-C motif chemokine ligand 8)
- MMP12 (matrix metallopeptidase 12)
- TFAP2A (transcription factor AP-2 alpha)
- PLAU (plasminogen activator, urokinase)
- NID2 (nidogen 2)
- TMEM47 (transmembrane protein 47)
- COL6A3 (collagen type VI alpha 3 chain)
- H1-2 (H1.2 linker histone, cluster member)
- LGALS3 (galectin 3)
- PMAIP1 (phorbol-12-myristate-13-acetate-induced protein 1)
- CCNE2 (cyclin E2)
- 1060P11.3
- TDO2 (tryptophan 2,3-dioxygenase)
- SULF1 (sulfatase 1)
- EMP3 (epithelial membrane protein 3 (MAM blood group))
- SGK1 (serum/glucocorticoid regulated kinase 1)
- ATF3 (activating transcription factor 3)
- CCL4 (C-C motif chemokine ligand 4)
- MAFF (MAF bZIP transcription factor F)
- KLF4 (KLF transcription factor 4)
- RGCC (regulator of cell cycle)
- IGKV4-1 (immunoglobulin kappa variable 4-1)
- PLOD2 (procollagen-lysine,2-oxoglutarate 5-dioxygenase 2)
- GSTM3 (glutathione S-transferase mu 3)
- SFRP4 (secreted frizzled related protein 4)
- SAT1 (spermidine/spermine N1-acetyltransferase 1)
- SOD2 (superoxide dismutase 2)
- STC2 (stanniocalcin 2)
- COL11A1 (collagen type XI alpha 1 chain)
- KDELR3 (KDEL endoplasmic reticulum protein retention receptor 3)
- GADD45A (growth arrest and DNA damage inducible alpha)
- ADM (adrenomedullin)
- GLT8D2 (glycosyltransferase 8 domain containing 2)
- PDGFRA (platelet derived growth factor receptor alpha)
- HLA-DQA1 (major histocompatibility complex, class II, DQ alpha 1)
- SLC39A14 (solute carrier family 39 member 14)
- IGFBP5 (insulin like growth factor binding protein 5)
- MT1E (metallothionein 1E)
- CCL8 (C-C motif chemokine ligand 8)
- LAPTM4B (lysosomal protein transmembrane 4 beta)
- LOX (lysyl oxidase)
- VCAM1 (vascular cell adhesion molecule 1)
- NTRK2 (neurotrophic receptor tyrosine kinase 2)
- XIST (X inactive specific transcript)
- ADIRF (adipogenesis regulatory factor)
- GBP2 (guanylate binding protein 2)
- CFB (complement factor B)
- ENPP1 (ectonucleotide pyrophosphatase/phosphodiesterase 1)
- DSP (desmoplakin)
- TPM2 (tropomyosin 2)
- GCLC (glutamate-cysteine ligase catalytic subunit)
- HMOX1 (heme oxygenase 1)
- PDP1 (pyruvate dehydrogenase phosphatase catalytic subunit 1)
- LITAF (lipopolysaccharide induced TNF factor)
- NUPR1 (nuclear protein 1, transcriptional regulator)
- RPL39L (ribosomal protein L39 like)
- ZNF331 (zinc finger protein 331)
- CD40 (CD40 molecule)
- MT1M (metallothionein 1M)
- P3H2 (prolyl 3-hydroxylase 2)
- NEAT1 (nuclear paraspeckle assembly transcript 1)
- SNAI2 (snail family transcriptional repressor 2)
- IRS1 (insulin receptor substrate 1)
- NR4A2 (nuclear receptor subfamily 4 group A member 2)
- HSPA1A (heat shock protein family A (Hsp70) member 1A)
- CAV1 (caveolin 1)
- KYNU (kynureninase)
- TNFAIP6 (TNF alpha induced protein 6)
- GRAMD2B (GRAM domain containing 2B)
- JUN (Jun proto-oncogene, AP-1 transcription factor subunit)
- ARL4A (ARF like GTPase 4A)

Decreased expression (46):
DACH1, MAB21L2, FABP7, DAAM1, MAP4K4, CEP170, FABP5, ANK2, COCH, CHGB, EVL, CHD7, VCAN, TIAM1, TUBB2B, SAMD4A, LMO2, RRS1, PAX5, PDLIM1, CSRP2, S100B, RBP1, HSPA8, CALR,
ADGRL2, NFIB, ANP32E, SRPX, CDC20, CRK, PNMA8A, GNAS, SORL1, SOBP, TIMM9, DYRK2, TIMM17B, ST3GAL6, PLCB4, NAP1L1, ZMYM2, TRIM33, RELN, UBE3C, MAB21L1
